Organism: Homo sapiens
Source: Enrichr library LINCS L1000 Chem Pert
Set type: genes differentially expressed after treatment with a drug or compound
Resource: https://clue.io/

Up-regulated or higher (153):
LTBP1, RTN3, IGFBP2, ATF3, ALDH2, CYB561, SFRP4, KRAS, SCD5, JUNB, ITPR1, FLRT2, MLLT11, NTS, PTCH1, FOS, ADAMDEC1, MAP1A, XIST, SCG5, AMFR, NGRN, E2F2, RPL31, AOC1,
HSDL2, EPHA3, MDFIC, RBP1, FABP6, BSCL2, BCL11A, COL6A1, HES1, ROBO1, SEL1L3, PPT1, GPX3, STMN2, IDS, CCL20, ADAMTS1, VTCN1, TPD52, COLEC11, CLCN3, FMO2, ZNF91, GUK1, GDE1,
CYP26A1, RUBCNL, SERPINF1, PLD3, MMP1, LRRC17, MCOLN1, HIPK1, DYNC1I1, ID3, RHOQ, MXI1, ISG15, ITFG1, IGFBP3, TUSC3, FOSB, CD84, RNASET2, CD4, EGR3, MEF2C, MFAP2, MYCN, SERINC5,
ATP2B1, HS2ST1, WIF1, RGS4, CCL8, TFPI, ACKR3, MMP9, NR4A2, TMEM45A, REG1A, AQP1, ATP5MG, CLU, ZNF331, CADM1, CTSZ, GPRASP1, LDHB, TTC3, ADA2, GADD45B, DMXL2, SH3BP5, RARRES1,
SLC26A2, OVGP1, COL11A1, TPMT, EIF5A, PRKAR2B, GAP43, P4HTM, NR4A1, COL3A1, ADD3, IER3, EPHX1, HLA-DQA1, EGR1, HRG, VNN1, FGF13, ENO2, GALNS, GPM6A, LEFTY1, CERS6, GULP1, NOTCH3,
CYBA, PLBD1, ADAM19, NUPR1, CTSB, ALDOC, CALML4, SELENOP, MEIS1, LRBA, SH3BGRL, GC, TMEM176A, GRN, SERPINA3, EPHB2, PDK4, ATP6V1A, ENPP2, STC1, IFITM1, SDC2, GPNMB, TSPAN7, COL1A1,
FAM162A, MMP12, LTB

Down-regulated or lower (86):
- NOP56 (NOP56 ribonucleoprotein)
- PTX3 (pentraxin 3)
- SFN (stratifin)
- UBE2C (ubiquitin conjugating enzyme E2 C)
- MRPL15 (mitochondrial ribosomal protein L15)
- DDIT4 (DNA damage inducible transcript 4)
- TRAM2 (translocation associated membrane protein 2)
- DUSP6 (dual specificity phosphatase 6)
- DKK1 (dickkopf Wnt signaling pathway inhibitor 1)
- SNAI2 (snail family transcriptional repressor 2)
- HPGD (15-hydroxyprostaglandin dehydrogenase)
- BUB3 (BUB3 mitotic checkpoint protein)
- TIPARP (TCDD inducible poly(ADP-ribose) polymerase)
- TLCD3A (TLC domain containing 3A)
- NXN (nucleoredoxin)
- FHL2 (four and a half LIM domains 2)
- NOL3 (nucleolar protein 3)
- RAE1 (ribonucleic acid export 1)
- H2AX (H2A.X variant histone)
- CDCA4 (cell division cycle associated 4)
- LTF (lactotransferrin)
- KPNA2 (karyopherin subunit alpha 2)
- KRT14 (keratin 14)
- IRS2 (insulin receptor substrate 2)
- APEX1 (apurinic/apyrimidinic endodeoxyribonuclease 1)
- AGTR1 (angiotensin II receptor type 1)
- AHNAK2 (AHNAK nucleoprotein 2)
- TOP2A (DNA topoisomerase II alpha)
- CDC25A (cell division cycle 25A)
- CDC20 (cell division cycle 20)
- TACSTD2 (tumor associated calcium signal transducer 2)
- TCN1 (transcobalamin 1)
- XBP1 (X-box binding protein 1)
- S100P (S100 calcium binding protein P)
- KLK5 (kallikrein related peptidase 5)
- RPS4Y1 (ribosomal protein S4 Y-linked 1)
- INHBB (inhibin subunit beta B)
- SMC4 (structural maintenance of chromosomes 4)
- CRK (CRK proto-oncogene, adaptor protein)
- CCNA2 (cyclin A2)
- UAP1 (UDP-N-acetylglucosamine pyrophosphorylase 1)
- SERPINB5 (serpin family B member 5)
- RIN2 (Ras and Rab interactor 2)
- PLCXD1 (phosphatidylinositol specific phospholipase C X domain containing 1)
- TYMS (thymidylate synthetase)
- TGFBR2 (transforming growth factor beta receptor 2)
- SGK1 (serum/glucocorticoid regulated kinase 1)
- ATMIN (ATM interactor)
- MYBPC1 (myosin binding protein C1)
- CAB39 (calcium binding protein 39)
- TFAP2C (transcription factor AP-2 gamma)
- PNP (purine nucleoside phosphorylase)
- CSE1L (chromosome segregation 1 like)
- TRAPPC3 (trafficking protein particle complex subunit 3)
- TM4SF1 (transmembrane 4 L six family member 1)
- NUP62 (nucleoporin 62)
- GATA3 (GATA binding protein 3)
- NNMT (nicotinamide N-methyltransferase)
- PLK1 (polo like kinase 1)
- KRT7 (keratin 7)
- PDGFA (platelet derived growth factor subunit A)
- AQP3 (aquaporin 3 (Gill blood group))
- PSD3 (pleckstrin and Sec7 domain containing 3)
- CCNG2 (cyclin G2)
- TACC2 (transforming acidic coiled-coil containing protein 2)
- PUF60 (poly(U) binding splicing factor 60)
- BAG3 (BAG cochaperone 3)
- ANXA3 (annexin A3)
- MTUS1 (microtubule associated scaffold protein 1)
- HSPA8 (heat shock protein family A (Hsp70) member 8)
- TRIM29 (tripartite motif containing 29)
- STIP1 (stress induced phosphoprotein 1)
- SLC38A2 (solute carrier family 38 member 2)
- ADGRG2 (adhesion G protein-coupled receptor G2)
- TLE1 (TLE family member 1, transcriptional corepressor)
- KIFBP (kinesin family binding protein)
- NKX3-1 (NK3 homeobox 1)
- SUV39H1 (SUV39H1 histone lysine methyltransferase)
- PCNA (proliferating cell nuclear antigen)
- CSTF1 (cleavage stimulation factor subunit 1)
- TUBA4A (tubulin alpha 4a)
- MMP7 (matrix metallopeptidase 7)
- FOSL1 (FOS like 1, AP-1 transcription factor subunit)
- AURKA (aurora kinase A)
- CEACAM6 (CEA cell adhesion molecule 6)
- KRT15 (keratin 15)

Set: LJP006 HME1 24H-AZD-5438-10
